# CPC014 PC3 6H-ei-156-10.0

Organism: Homo sapiens
Source: Enrichr library LINCS L1000 Chem Pert
Set type: genes differentially expressed after treatment with a drug or compound
Resource: https://clue.io/

Up-regulated or higher (135):
ACVR1B, ADCY9, AKAP13, ATOSB, ATP6V0A1, BABAM2, BBIP1, CCND2, CDC25C, CDK10, CLCNKB, COCH, COPS7B, COPS8, COX7C, CPD, CYP2W1, DCAF11, DDX28, DHX38, DOCK6, DTNA, DTX2, ECEL1, EID1,
F3, FERMT2, GRK6, HAVCR1, HNRNPA3, HSPA1L, HTR2C, HTR5A, ID4, IFI44L, IFNW1, IGF1R, IGF2R, IGFALS, IGHM, IL17RC, IL22RA1, IL27RA, IL6ST, INO80B, INPP5B, IQGAP1, ITCH, ITGA2B, ITIH4,
ITPR1, JMJD7, JUN, KCNA3, KCNMA1, KCTD7, KDELR2, KIF22, KIFC3, KLK13, LAMC3, LHCGR, LOX, LUM, MACO1, MAP4K1, MAPRE3, MEIS3P1, MSX1, MTMR7, NAV2, NBR1, NCAM1, NCR3, NOS2,
NOTCH2, NOX4, NPL, NPTN, NR4A3, NRXN2, NSUN6, NUDT18, OR10J1, P2RY2, PAX4, PCLAF, PDE4DIP, PHC1, PKLR, PLCE1, PLXNB2, PMS2P1, PNLIPRP2, PPFIBP2, PPIA, PRAMEF11, PRAMEF12, PREP, PRKCI,
PROM1, PRR16, PSMB4, PTMA, PTPN22, PTPRC, REEP4, RGS9, RPA1, RREB1, RTN3, SHTN1, SYNRG, TBC1D1, TCF3, TCP10L, TEX10, TG, TGM2, TM4SF1, TM9SF1, TMEM156, TOX4, UCP3, UGGT1,
ULK2, WDR59, WFDC8, WSB1, XK, ZBTB24, ZCCHC24, ZKSCAN4, ZSCAN18, ZWILCH

Down-regulated or lower (230):
ABCA5, ABCA6, ABCD2, ABCF1, ACTL8, ADAM10, ADCY10, ADH7, AHNAK, AIMP2, AKT3, AMACR, AMDHD2, ANGPTL2, ANKRA2, ANKRD55, ANO1, ANO2, ANXA11, AP1M2, AP3S2, AQP1, AQP4, ARHGAP25, ARID5B,
ARPP19, ARSD, ASMT, ATP13A3, ATP6V0A2, ATRX, ATXN7L1, AURKA, B3GALT1, BABAM2, BAIAP2, BATF, BBS4, BET1, BHLHE40, BMP7, BNC2, BNIP3L, BSPRY, BTG3, C11orf71, C3, CA4, CACNB1, CALCA,
CALU, CAMK1G, CARMIL1, CASP3, CCHCR1, CCL5, CCN2, CCND3, CCNL1, CCNL2, CCNT2, CCR2, CCR9, CCT6A, CCT8, CD163, CD63, CD84, CD86, CD8A, CDC40, CDC42BPA, CENPC, CENPM, CEP135,
CEP83, CHI3L1, CHIC2, CHKA, CLDN7, CLEC16A, CLEC4M, COL11A2, COL18A1, COL9A2, COMT, COPS7A, COPZ2, CPD, CREBBP, CROCC, CRYZL1, CSH1, CSTF1, CTF1, CXCR4, CYP27B1, CYP3A5, CYP3A7, DAXX,
DCAF6, DDX3X, DENR, DEPDC1, DEPDC5, DHRS12, DMAC2L, DNAI2, DNAJA3, DNASE1L1, DOC2B, DPYSL3, DSG2, EDNRB, EED, EGFR, EHMT1, EIF2B3, EIF4E2, EIF4EBP2, ELOVL5, EML3, EPB41L2, ESPL1, ESR1,
EXOC3, F11R, FAM13A, FAM149A, FAM149B1, FBXL6, FBXO38, FDFT1, FERMT2, FGF20, FGFR2, FKBP4, FLNB, FLOT1, FOXA2, FOXO1, GAL, GAS2, GFER, GJB1, GLP2R, GNA12, GNG11, GOSR2, GPR135,
GRIN2C, GTF3C2, GZMB, HADHA, HADHB, HAND2, HCG4, HCG4B, HDAC6, HDGFL3, HEBP1, HEG1, HEMK1, HERC6, HFE, HIKESHI, HKDC1, HLA-E, HLF, HLTF, HNRNPH2, HOXA11, HROB, HSF1, HSP90AB1,
HSPH1, ICAM1, IFNA2, IGHM, IL6, JMJD6, JPT2, KAT6A, KIF14, KLHL21, LDLRAD4, LINC00652, LPGAT1, LYRM1, MAMLD1, MAP3K4, MAPKAPK2, MELK, MTERF3, NOSIP, NR2C2, NR2E1, NUP62, PCM1, PHGDH,
PLAAT1, PLCB3, PLSCR3, PRKAR1B, PSMD2, PSME2, PSPH, PTK2B, PTPN6, PTPRK, RAC2, RAD51C, RECK, RHOV, RPN1, RXYLT1, S100A13, SESN1, SH3BP5, SMNDC1, SORBS3, SPAG7, SPR, STAT5B, SZRD1,
TFDP1, TMCO1, USP14, WASHC5, ZNF586
